Organism: Homo sapiens
Source: Harmonizome dataset DeepCoverMOA Drug Mechanisms of Action
Set type: drug perturbation
Association: gene-small molecule associations by differential expression of gene following small molecule perturbation
Measurement: protein expression by mass spectrometry

High expression (99):
- CKS1B (CDC28 protein kinase regulatory subunit 1B)
- EIF2B4 (eukaryotic translation initiation factor 2B subunit delta)
- FKBP1A (FKBP prolyl isomerase 1A)
- PFKFB1 (6-phosphofructo-2-kinase/fructose-2,6-biphosphatase 1)
- ADGRL1 (adhesion G protein-coupled receptor L1)
- TPM4 (tropomyosin 4)
- CDC25B (cell division cycle 25B)
- ERBB4 (erb-b2 receptor tyrosine kinase 4)
- TAX1BP3 (Tax1 binding protein 3)
- SRGAP1 (SLIT-ROBO Rho GTPase activating protein 1)
- PFKFB4 (6-phosphofructo-2-kinase/fructose-2,6-biphosphatase 4)
- NDRG1 (N-myc downstream regulated 1)
- HSPE1 (heat shock protein family E (Hsp10) member 1)
- ANGPTL4 (angiopoietin like 4)
- PLOD2 (procollagen-lysine,2-oxoglutarate 5-dioxygenase 2)
- BANF1 (barrier to autointegration nuclear assembly factor 1)
- TPM3 (tropomyosin 3)
- UBXN1 (UBX domain protein 1)
- CKS2 (CDC28 protein kinase regulatory subunit 2)
- NELFCD (negative elongation factor complex member C/D)
- POLR1H (RNA polymerase I subunit H)
- MCRIP1 (MAPK regulated corepressor interacting protein 1)
- MON1B (MON1 vesicular trafficking associated B)
- PRG4 (proteoglycan 4)
- CHCHD4 (coiled-coil-helix-coiled-coil-helix domain containing 4)
- STMN1 (stathmin 1)
- ZNF428 (zinc finger protein 428)
- TACSTD2 (tumor associated calcium signal transducer 2)
- HOXA9 (homeobox A9)
- PYGO2 (pygopus family PHD finger 2)
- UBAP1 (ubiquitin associated protein 1)
- EEF1A1 (eukaryotic translation elongation factor 1 alpha 1)
- ZC3HAV1 (zinc finger CCCH-type containing, antiviral 1)
- CALU (calumenin)
- TMEM179B (transmembrane protein 179B)
- ARHGEF6 (Rac/Cdc42 guanine nucleotide exchange factor 6)
- NUCB1 (nucleobindin 1)
- JPT1 (Jupiter microtubule associated homolog 1)
- GTSF1 (gametocyte specific factor 1)
- PARP9 (poly(ADP-ribose) polymerase family member 9)
- FABP5 (fatty acid binding protein 5)
- SKA3 (spindle and kinetochore associated complex subunit 3)
- NARF (nuclear prelamin A recognition factor)
- TMEM263 (transmembrane protein 263)
- SDHA (succinate dehydrogenase complex flavoprotein subunit A)
- TMSB10 (thymosin beta 10)
- RPS27A (ribosomal protein S27a)
- ADIRF (adipogenesis regulatory factor)
- DERPC (DERPC proline and glycine rich nuclear protein)
- F2 (coagulation factor II, thrombin)
- LGALS1 (galectin 1)
- MRPL49 (mitochondrial ribosomal protein L49)
- IKBKG (inhibitor of nuclear factor kappa B kinase regulatory subunit gamma)
- FUBP1 (far upstream element binding protein 1)
- TANK (TRAF family member associated NFKB activator)
- ZNF503 (zinc finger protein 503)
- P4HA1 (prolyl 4-hydroxylase subunit alpha 1)
- OSTF1 (osteoclast stimulating factor 1)
- RAMAC (RNA guanine-7 methyltransferase activating subunit)
- KITLG (KIT ligand)
- ERH (ERH mRNA splicing and mitosis factor)
- MPI (mannose phosphate isomerase)
- CALHM2 (calcium homeostasis modulator family member 2)
- SPTBN4 (spectrin beta, non-erythrocytic 4)
- BUD23 (BUD23 rRNA methyltransferase and ribosome maturation factor)
- EIF3I (eukaryotic translation initiation factor 3 subunit I)
- SQSTM1 (sequestosome 1)
- HYPK (huntingtin interacting protein K)
- PDCD4 (programmed cell death 4)
- ZYX (zyxin)
- NUCB2 (nucleobindin 2)
- MARCKS (myristoylated alanine rich protein kinase C substrate)
- MYADM (myeloid associated differentiation marker)
- BAG3 (BAG cochaperone 3)
- SMPDL3B (sphingomyelin phosphodiesterase acid like 3B)
- PTMA (prothymosin alpha)
- RNF13 (ring finger protein 13)
- RDH10 (retinol dehydrogenase 10)
- MANEAL (mannosidase endo-alpha like)
- NPM3 (nucleophosmin/nucleoplasmin 3)
- ATP5PF (ATP synthase peripheral stalk subunit F6)
- NDUFAF3 (NADH:ubiquinone oxidoreductase complex assembly factor 3)
- MARCKSL1 (MARCKS like 1)
- NAA80 (N-alpha-acetyltransferase 80, NatH catalytic subunit)
- PFDN4 (prefoldin subunit 4)
- TULP3 (TUB like protein 3)
- CPOX (coproporphyrinogen oxidase)
- AUNIP (aurora kinase A and ninein interacting protein)
- DALRD3 (DALR anticodon binding domain containing 3)
- AK2 (adenylate kinase 2)
- RTRAF (RNA transcription, translation and transport factor)
- KDM5B (lysine demethylase 5B)
- LZIC (leucine zipper and CTNNBIP1 domain containing)
- DBI (diazepam binding inhibitor, acyl-CoA binding protein)
- CSTB (cystatin B)
- BORA (BORA aurora kinase A activator)
- KDM3A (lysine demethylase 3A)
- IFITM3 (interferon induced transmembrane protein 3)
- BAG4 (BAG cochaperone 4)

Low expression (100):
- MYH7B (myosin heavy chain 7B)
- CEP44 (centrosomal protein 44)
- NAV3 (neuron navigator 3)
- TEN1 (TEN1 subunit of CST complex)
- RPP14 (ribonuclease P/MRP subunit p14)
- CASZ1 (castor zinc finger 1)
- OGFOD2 (2-oxoglutarate and iron dependent oxygenase domain containing 2)
- BAHCC1 (BAH domain and coiled-coil containing 1)
- TMEM200A (transmembrane protein 200A)
- KIAA0930 (KIAA0930)
- TMPO (thymopoietin)
- TTPAL (alpha tocopherol transfer protein like)
- NFE2L1 (NFE2 like bZIP transcription factor 1)
- EMC10 (ER membrane protein complex subunit 10)
- DAAM1 (dishevelled associated activator of morphogenesis 1)
- HBA1 (hemoglobin subunit alpha 1)
- FAM13A (family with sequence similarity 13 member A)
- TMEM184A (transmembrane protein 184A)
- HSF2 (heat shock transcription factor 2)
- WDR5B (WD repeat domain 5B)
- RNF170 (ring finger protein 170)
- KCTD17 (potassium channel tetramerization domain containing 17)
- ZNF410 (zinc finger protein 410)
- CARS1 (cysteinyl-tRNA synthetase 1)
- MIIP (migration and invasion inhibitory protein)
- COBL (cordon-bleu WH2 repeat protein)
- ZIC5 (Zic family zinc finger 5)
- PSMG4 (proteasome assembly chaperone 4)
- SGCE (sarcoglycan epsilon)
- AARS1 (alanyl-tRNA synthetase 1)
- ZNF436 (zinc finger protein 436)
- MINDY4 (MINDY lysine 48 deubiquitinase 4)
- GATAD2B (GATA zinc finger domain containing 2B)
- KMT2B (lysine methyltransferase 2B)
- NFIL3 (nuclear factor, interleukin 3 regulated)
- CCAR2 (cell cycle and apoptosis regulator 2)
- B4GALT3 (beta-1,4-galactosyltransferase 3)
- CKAP2L (cytoskeleton associated protein 2L)
- SNAPC3 (small nuclear RNA activating complex polypeptide 3)
- PWP1 (PWP1 homolog, endonuclein)
- ARHGAP4 (Rho GTPase activating protein 4)
- METAP1 (methionyl aminopeptidase 1)
- KIFC3 (kinesin family member C3)
- TRAM1 (translocation associated membrane protein 1)
- SCML2 (Scm polycomb group protein like 2)
- HNRNPL (heterogeneous nuclear ribonucleoprotein L)
- MAP2 (microtubule associated protein 2)
- PHF1 (PHD finger protein 1)
- ACP6 (acid phosphatase 6, lysophosphatidic)
- RNF149 (ring finger protein 149)
- SLC35B3 (solute carrier family 35 member B3)
- HAUS1 (HAUS augmin like complex subunit 1)
- HSPA8 (heat shock protein family A (Hsp70) member 8)
- OGG1 (8-oxoguanine DNA glycosylase)
- DNAJB11 (DnaJ heat shock protein family (Hsp40) member B11)
- PHGDH (phosphoglycerate dehydrogenase)
- FBXO31 (F-box protein 31)
- ODC1 (ornithine decarboxylase 1)
- PDGFC (platelet derived growth factor C)
- LAP3 (leucine aminopeptidase 3)
- YARS1 (tyrosyl-tRNA synthetase 1)
- STK17B (serine/threonine kinase 17b)
- TTC7A (tetratricopeptide repeat domain 7A)
- HUWE1 (HECT, UBA and WWE domain containing E3 ubiquitin protein ligase 1)
- CUL3 (cullin 3)
- ZSCAN31 (zinc finger and SCAN domain containing 31)
- HYAL2 (hyaluronidase 2)
- DNAH5 (dynein axonemal heavy chain 5)
- GALNT10 (polypeptide N-acetylgalactosaminyltransferase 10)
- ATAD3A (ATPase family AAA domain containing 3A)
- LTN1 (listerin E3 ubiquitin protein ligase 1)
- MYLK (myosin light chain kinase)
- BMP1 (bone morphogenetic protein 1)
- CADPS2 (calcium dependent secretion activator 2)
- RPL18A (ribosomal protein L18a)
- MALSU1 (mitochondrial assembly of ribosomal large subunit 1)
- PDLIM5 (PDZ and LIM domain 5)
- XPO1 (exportin 1)
- METTL14 (methyltransferase 14, N6-adenosine-methyltransferase non-catalytic subunit)
- RPL37 (ribosomal protein L37)
- CDC40 (cell division cycle 40)
- CCHCR1 (coiled-coil alpha-helical rod protein 1)
- EXOSC10 (exosome component 10)
- SHFL (shiftless antiviral inhibitor of ribosomal frameshifting)
- ZFYVE21 (zinc finger FYVE-type containing 21)
- SIVA1 (SIVA1 apoptosis inducing factor)
- B4GALT7 (beta-1,4-galactosyltransferase 7)
- COPS3 (COP9 signalosome subunit 3)
- RBM7 (RNA binding motif protein 7)
- ERO1B (endoplasmic reticulum oxidoreductase 1 beta)
- ARHGEF28 (Rho guanine nucleotide exchange factor 28)
- SNRNP35 (small nuclear ribonucleoprotein U11/U12 subunit 35)
- SLC35F6 (solute carrier family 35 member F6)
- MPC2 (mitochondrial pyruvate carrier 2)
- SIN3A (SIN3 transcription regulator family member A)
- OGFRL1 (opioid growth factor receptor like 1)
- MIS18BP1 (MIS18 binding protein 1)
- VTI1A (vesicle transport through interaction with t-SNAREs 1A)
- CCND3 (cyclin D3)
- ANAPC11 (anaphase promoting complex subunit 11)

Gene list: VPC23019
Link: https://pubchem.ncbi.nlm.nih.gov/compound/11588811
